# AKR1C2

Organism: Homo sapiens
Source: Harmonizome dataset LINCS L1000 CMAP CRISPR Knockout Consensus Signatures
Set type: gene perturbation
Association: gene-gene associations by differential expression of gene A following perturbation of gene B
Measurement: gene expression by L1000 assay

aldo-keto reductase family 1, member C2. This gene encodes a member of the aldo/keto reductase superfamily, which consists of more than 40 known enzymes and proteins. These enzymes catalyze the conversion of aldehydes and ketones to their corresponding alcohols using NADH and/or NADPH as cofactors. The enzymes display overlapping but distinct substrate specificity. This enzyme binds bile acid with high affinity, and shows minimal 3-alpha-hydroxysteroid dehydrogenase activity. This gene shares high sequence identity with three other gene members and is clustered with those three genes at chromosome 10p15-p14. Three transcript variants encoding two different isoforms have been found for this gene. [provided by RefSeq, Dec 2011] (NCBI Entrez Gene Database, 1646)

Increased expression (250):
IFI27, IFIT1, ISG15, ATF3, MX1, S100P, IFI44L, CHAC1, OAS2, IFITM1, IFI6, ANXA1, H2AC6, IFIT3, RGCC, SNAP25, RSAD2, LAMP3, IFI44, COQ8A, ACTA2, KLK10, ASS1, HSP90AA1, OAS1,
HERC6, CEACAM6, F2RL1, MYO1B, DDX21, USP18, CSRP2, DKK1, RCAN1, IFIH1, ADIRF, MYO1C, RPP40, SLPI, CLC, PSAT1, OAS3, TACSTD2, ERAP2, SPINK1, DNAJC12, HSPD1, SSBP2, GPM6B, SERPINB2,
AREG, CRYAB, CDKN1A, TRIM22, SPRR3, MCL1, LCN2, ECM1, THBS2, EIF5, IRF7, DNAJB9, RPS27L, SLC2A10, FIS1, MAP1LC3B, ALDH5A1, REEP5, CYB5A, SCEL, DNAJC6, H2BC12, SYT1, BHLHE41, PLSCR1,
SAMD9, VAMP8, LRRN3, SELL, DCN, SCGB2A1, BTG3, ID4, CLIC5, GABARAPL2, S100A14, FXYD3, PSMB8, DAXX, PPA1, SH3BGR, RTP4, SP110, ALOX5AP, HERC5, GPRC5A, TM4SF1, PLP1, IFIT2, PRSS23,
SELE, PSMD10, PON2, LCP1, TRAM1, SRPX2, EGR2, EVI2A, ABCG2, STON1, HSPA1A, LMCD1, CTSS, MAL, HK1, IL1RN, SFRP4, ADD3, BID, AQP9, SLC38A2, GUSBP3, NEBL, GPR37, AP1S1,
PMAIP1, ENPP4, MT1F, ASNS, MYOF, RXYLT1, DNAJA1, RSL1D1, KLK6, PSMB9, CLDND1, MX2, TXNL1, IFITM2, ZNF165, FAR2, MED6, ESRP1, STOM, EGFL6, SLC12A2, DEFB1, THBS1, HAL, MRPL18,
HSPA2, CSTA, FLRT3, AQP1, NR1D2, HILPDA, CALB1, ATP1A2, MYBPC1, CD59, IER5, ISG20, IFIT5, RANBP9, PPBP, TSPAN3, PTPRZ1, CHN1, TMBIM1, UBE2B, HSBP1, DCTN4, RIGI, FXYD5, MAFF,
DDIT3, PSMA6, RIPK2, IFI35, TNFRSF12A, BEX3, PNO1, LEPROT, TNNC1, TFPI2, S100A10, SCGB2A2, CHIC2, PITX3, PIGP, COG5, BEX4, EXOC5, CLNS1A, NAMPT, UGP2, H2BC5, PTP4A1, OLFML3, CXADR,
RBMS1, LRRC17, TRIM38, TMEM47, COL5A2, MSR1, TMEM140, CTTN, ADAM12, CEMIP, SERPINB1, KRCC1, OLR1, MT1X, STAT1, BCAS1, KLF5, CYP4B1, CRELD2, TPM4, CAST, SH3YL1, CLDN7, MME, MYL12A,
PMP2, TSPAN31, GHITM, CIAO2B, DDX60, KLK5, IRF6, TNFAIP6, MRPS16, LUM, DOK5, MAP7, SPATS2L, PEA15, PI3, ATF6, ADAM10, ATF4, CHMP1B, ATP6V1F, OPTN, IL1R1, IARS1, ECM2, LAMC2

Decreased expression (248):
GNA11, HS2ST1, FASN, TNC, PCP4, CXCL9, DGKZ, KANK2, IGFBP5, CHST2, LTBP2, OLFM4, SFRP1, CCL19, SLIT2, EFHD2, ARID1A, FADS1, SKIC2, COL6A2, RAPSN, GPX3, SLC6A8, SMTN, RPS4Y1,
NSMF, ABCB6, IMPA2, LMNB2, SERPINE2, PDLIM7, PLCB3, AKT1, LTBP4, PROM1, NCOR2, HMG20B, SH3BGRL, OSBPL10, TNFRSF25, MTA1, P3H2, DEGS1, SRRM2, EHBP1L1, TMEM158, ACADVL, EML3, INPPL1, IPO13,
CD320, LOXL1, MAGEA3, CLEC10A, ADAMDEC1, GRAMD4, TGFBI, TFF3, SCAMP4, INPP5A, SUB1, ELAC2, MEIS2, BTBD2, NR2F2, MAZ, PNKP, RERE, FGFR1, PLXNA1, TRPM4, INSIG1, DLK1, TGFB1, SIDT2,
SMAD7, LAMA5, TBC1D16, GARS1, EMP3, MRPL12, DMPK, NPM3, DVL1, RBM38, TARDBP, DNMT1, INTS1, MAGEF1, NFIC, TLE2, CDC42EP4, STK25, SNRNP70, POU2AF1, MICAL1, SERPINF1, HIP1R, FARP1, ASPH,
PDE2A, PTP4A3, ANPEP, HGSNAT, KHSRP, CDC25B, SLC3A1, CAPN15, LGR4, BCAT2, TBL1X, PNPLA6, ELAPOR1, FLNA, ZMIZ1, HLA-DPA1, SGSM2, PLD3, GNAZ, PAFAH1B1, NME3, CENPT, TNS3, NBEAL2, TLN1,
PLOD2, TGFB1I1, TIMELESS, PRRC2A, PTGER3, FOXM1, ENO2, ALDH2, SMARCC2, SPOCK1, CBX6, AKR1C1, UCKL1, FHIP2B, RPA1, CLASRP, TPSAB1, IPO9, RABEP2, UCP2, DDHD2, RXRA, ZNF580, SLC4A2, PAFAH1B3,
CRLF1, NAA40, CROCCP2, DCAF15, NBL1, LRP8, RANBP3, SDC3, OTUD3, ECE1, GLB1L2, ZZEF1, ARGLU1, PXN, HOXC10, KANK1, ARHGEF4, PRC1, ANAPC2, PIP5K1C, SLC46A3, SLC25A22, EPHB2, LBR, SMARCA4,
SCARB1, TOP2A, TBCD, TLE5, PRKCB, PRKCSH, CERK, COPS7A, DES, CSNK1E, STRN4, ABHD17A, LIMD2, IDO1, ATP5F1D, GTF3C1, RRAGA, SIX2, NPHP4, G6PD, MYH11, DGKD, SETBP1, ADGRL1, CUL9,
PTMS, AMDHD2, PAX5, DNM1, CENPB, LSS, CD27, PDLIM4, TNS1, LYN, ANGPTL4, CCDC92, GATA2, ZNF266, BRD4, KCND3, ACSL1, ZCCHC14, PKD1, IDH2, TMEM132A, DEFA5, PRKDC, ANKRD10, SCAND1,
CARM1, TBC1D9, IPO5, AHDC1, KLK3, CLSTN1, LTF, KDELR1, CAMKK2, OLFM1, GHR, FGL2, KIF18B, MAPK8IP3, PRRC2B, SAFB2, TRIB2, LPCAT1, TCEA2, MZF1, OGFOD3, GABBR1, MBD3

Link: https://ncbi.nlm.nih.gov/gene/1646
